CPD002 PC3 24H-loratadine-10.0
Homo sapiens, Enrichr library LINCS L1000 Chem Pert

Set type: genes differentially expressed after treatment with a drug or compound
Resource: https://clue.io/

Up-regulated or higher (57):
TNFAIP8, PRDX3, CAP2, APOE, ATG13, DNTTIP2, DNMT1, CARD8, REEP4, CPA2, CHRNB1, ASMTL, MRM1, RREB1, POLR2B, NPAS2, RAB2A, ASB4, ATP6V1E1, COX7C, MAIP1, TAFAZZIN, TRPM3, WASHC3, NPEPL1,
CASKIN2, LOXL2, GPX1, UBAP2L, DPF2, DNAJC9, RPA1, KRT31, LONP2, TAF6, LINC00472, APC, HNRNPH3, EIF4B, DNAH17, MTMR1, TRMT5, IFT81, AAK1, ARL4C, PPP1R14B, TLE6, ACTL7A, ATF1, ENTPD4,
NALF2, GNB5, ABCA4, IFT122, LIMCH1, ADH5, OPLAH

Down-regulated or lower (28):
AAK1, ACAA2, ADAR, APOBEC1, ATP5PO, C6orf47, CASP10, CASP6, CAT, CIZ1, CLINT1, CLN8, CLTA, COPZ1, CROCCP3, DDOST, DDR1, DKFZP434A062, EBLN2, F11R, FN1, FZD8, GZMK, ITGB3, NRSN2,
NRTN, OR10J1, TBC1D1
